LJP007 HA1E 24H-PD-0325901-0.37
Homo sapiens, Enrichr library LINCS L1000 Chem Pert

Set type: genes differentially expressed after treatment with a drug or compound
Resource: https://clue.io/

Up-regulated or higher (88):
CAST, KANK1, SEMA5A, NFKBIA, PMP22, DDIT4, UGT2B28, DPP4, TPM2, USP18, ICAM1, PDGFA, ATF3, SLC7A7, ABCC4, TPD52L1, BPHL, PSAP, HERC5, CCL2, BAMBI, HSPB1, LAMP3, S100A10, HERC6,
KDELR3, TMEM47, CFLAR, BIRC3, FADS3, PSMB9, TNFAIP6, OAS3, CAPN1, OPTN, CCNG2, AMDHD2, IFI35, WSB1, ABHD4, CD47, FILIP1L, TNFAIP3, SULF1, ISG15, CXCL10, NEBL, NEDD9, IFI27, YME1L1,
CRYAB, SOD2, MMP12, TNFSF10, MAPT, MSRB2, IFIT1, HLA-DQA1, CXCL11, CHAC1, LTBP3, SAT1, PIR, HMGCS1, MAL, MMP9, HLA-F, TNFRSF11B, XAF1, IFIT3, RSAD2, EGFL6, MME, TAP1, MYH11,
COL3A1, PLSCR1, NEFL, SERPINE1, N4BP2L2, BCL6, MX1, EGF, ELF3, TUBB2A, IFITM1, CNN1, CXCL5

Down-regulated or lower (48):
ARHGDIB, BEX1, BZW1, CA12, CCND2, CD24, CD36, CHIC2, CORO1A, DKK1, DNAJB6, DUSP3, EFEMP1, EFHD2, EIF4G1, ENC1, EREG, F2R, FJX1, FOSL1, GLIPR1, GLRX, HK2, IGFBP1, IGHM,
IL13RA2, ITGA6, ITGB5, JCHAIN, KRT17, MMD, PCSK6, PEG3, PHLDA1, PLAT, PRSS2, PTCH1, RBP1, RRP12, S100A7, SELENOP, SFRP1, SKP1, SLC16A3, TFF1, TMEM45A, TSPAN5, UGCG
